# LJP006 HME1 3H-canertinib-0.12

Organism: Homo sapiens
Source: Enrichr library LINCS L1000 Chem Pert
Set type: genes differentially expressed after treatment with a drug or compound
Resource: https://clue.io/

Up-regulated or higher (26):
ALDH1A1, ANXA1, ANXA4, CAV2, CBS, CDKN1B, COL1A1, DDIT4, DEFB1, FABP7, FAM107A, FZD7, HERC5, HOXB7, ID2, IFI6, MFAP3L, MMP7, NFATC3, NFIL3, PIR, PSAT1, STOM, TCN1, TGM2,
TSC22D3

Down-regulated or lower (61):
ADIRF AUTS2 BAZ1A CBLB CEACAM5 CEACAM6 CHIC2 CREB1 CXCL3 CXCL8 CYB5A DDX21 DDX3Y DICER1 DNAJC12 DUSP4 DUSP6 ECM1 EGR2 EGR3 ENC1 EREG ETS2 FBP1 FOSB
HAS2 HBEGF HMGA2 ICAM1 IER3 IL1A IL1B IL1RN JUN MAFF MXRA7 MYC NPY1R NR4A2 NRIP1 OSBPL8 PFKFB3 PHLDA1 PHLDA2 PLAT PLAUR PLS1 PNP PRKAR2B PRKCD
PRSS3 PTGS2 RGS4 SAT1 SERPINB2 SLC20A1 SPRR3 STC1 THBS1 TNFAIP6 VCAN
